Organism: Homo sapiens
Source: DSigDB
Evidence: expression signature from Connectivity Map microarrays

Down in HL60 cells (2):
HIRA RAD23B

Compound: thiamine
